CPC006 A375 24H-ncgc00165289-01-0.35
Homo sapiens, Enrichr library LINCS L1000 Chem Pert

Set type: genes differentially expressed after treatment with a drug or compound
Resource: https://clue.io/

Up-regulated or higher (90):
- ARL4A (ARF like GTPase 4A)
- GDF10 (growth differentiation factor 10)
- WASHC3 (WASH complex subunit 3)
- GRM2 (glutamate metabotropic receptor 2)
- DNAJB4 (DnaJ heat shock protein family (Hsp40) member B4)
- APMAP (adipocyte plasma membrane associated protein)
- ZSCAN12 (zinc finger and SCAN domain containing 12)
- CHMP4A (charged multivesicular body protein 4A)
- EDEM3 (ER degradation enhancing alpha-mannosidase like protein 3)
- INKA2 (inka box actin regulator 2)
- EI24 (EI24 autophagy associated transmembrane protein)
- P4HA2 (prolyl 4-hydroxylase subunit alpha 2)
- LAMB4 (laminin subunit beta 4)
- DNAJC24 (DnaJ heat shock protein family (Hsp40) member C24)
- TMT1A (thiol methyltransferase 1A)
- SLC26A1 (solute carrier family 26 member 1)
- UGCG (UDP-glucose ceramide glucosyltransferase)
- PPP2R5D (protein phosphatase 2 regulatory subunit B'delta)
- CHD8 (chromodomain helicase DNA binding protein 8)
- OPRM1 (opioid receptor mu 1)
- ELOVL6 (ELOVL fatty acid elongase 6)
- ATP2C1 (ATPase secretory pathway Ca2+ transporting 1)
- RBKS (ribokinase)
- PGRMC1 (progesterone receptor membrane component 1)
- UTP14A (UTP14A small subunit processome component)
- RFC5 (replication factor C subunit 5)
- PRPF18 (pre-mRNA processing factor 18)
- NR1H2 (nuclear receptor subfamily 1 group H member 2)
- KIF18B (kinesin family member 18B)
- ZZEF1 (zinc finger ZZ-type and EF-hand domain containing 1)
- PMM2 (phosphomannomutase 2)
- AKR1B1 (aldo-keto reductase family 1 member B)
- MYCBP2 (MYC binding protein 2)
- AGK (acylglycerol kinase)
- CCDC81 (coiled-coil domain containing 81)
- ABCA5 (ATP binding cassette subfamily A member 5)
- ARHGAP28 (Rho GTPase activating protein 28)
- CNOT4 (CCR4-NOT transcription complex subunit 4)
- COPS7B (COP9 signalosome subunit 7B)
- PTGES3 (prostaglandin E synthase 3)
- FAM234B (family with sequence similarity 234 member B)
- HNRNPAB (heterogeneous nuclear ribonucleoprotein A/B)
- MPC2 (mitochondrial pyruvate carrier 2)
- ALDH3A1 (aldehyde dehydrogenase 3 family member A1)
- NACA (nascent polypeptide associated complex subunit alpha)
- CCDC30 (coiled-coil domain containing 30)
- BTF3P11 (basic transcription factor 3 pseudogene 11)
- H2BC4 (H2B clustered histone 4)
- CCND2 (cyclin D2)
- PRDM5 (PR/SET domain 5)
- APOE (apolipoprotein E)
- FOXC2 (forkhead box C2)
- TCERG1 (transcription elongation regulator 1)
- KDM6A (lysine demethylase 6A)
- COPS8 (COP9 signalosome subunit 8)
- CCDC25 (coiled-coil domain containing 25)
- SZRD1 (SUZ RNA binding domain containing 1)
- ASRGL1 (asparaginase and isoaspartyl peptidase 1)
- HADH (hydroxyacyl-CoA dehydrogenase)
- C11orf71 (chromosome 11 open reading frame 71)
- BAP1 (BRCA1 associated deubiquitinase 1)
- TAF1A (TATA-box binding protein associated factor, RNA polymerase I subunit A)
- DDB2 (damage specific DNA binding protein 2)
- FAM174C (family with sequence similarity 174 member C)
- CDC40 (cell division cycle 40)
- DAP (death associated protein)
- ABCF2 (ATP binding cassette subfamily F member 2)
- HOXA10 (homeobox A10)
- ATP1A1 (ATPase Na+/K+ transporting subunit alpha 1)
- ZNF512B (zinc finger protein 512B)
- TGFB2 (transforming growth factor beta 2)
- CYP2A7 (cytochrome P450 family 2 subfamily A member 7)
- AQP1 (aquaporin 1 (Colton blood group))
- UBE2C (ubiquitin conjugating enzyme E2 C)
- ATP6V0A2 (ATPase H+ transporting V0 subunit a2)
- GNL3L (G protein nucleolar 3 like)
- CYP51A1 (cytochrome P450 family 51 subfamily A member 1)
- DYNLT3 (dynein light chain Tctex-type 3)
- C1orf116 (chromosome 1 open reading frame 116)
- CARMIL1 (capping protein regulator and myosin 1 linker 1)
- CDH3 (cadherin 3)
- RAD50 (RAD50 double strand break repair protein)
- BCL7C (BAF chromatin remodeling complex subunit BCL7C)
- PTK2B (protein tyrosine kinase 2 beta)
- GMDS (GDP-mannose 4,6-dehydratase)
- ODR4 (odr-4 GPCR localization factor homolog)
- NABP1 (nucleic acid binding protein 1)
- MTERF3 (mitochondrial transcription termination factor 3)
- AURKA (aurora kinase A)
- RRAGA (Ras related GTP binding A)

Down-regulated or lower (92):
CLDND1 H2AC8 RADX EHD1 CRTC3 RUVBL1 CLEC10A GRK6 DLD CD247 CES3 NRXN2 CACNB1 EGFR ARMC6 CRYBB1 DCK AKTIP PSME2 GAPDH GRN RHPN1-AS1 BLOC1S1 NOP14-AS1 GART
TAF6 CDK16 HFE COL5A1 CRY2 GAS2 ATP5MG HEXB LAGE3 NENF WASF3 LSR CRB1 BCAT1 CALR GPER1 CYP1A1 BNC2 DPT AHNAK SLC2A6 STAT5B AMIGO2 CDKL5 ANAPC5
SACK1E ATP8B2 PEBP1 ATP8B4 RPL23AP7 GHR EID1 COL4A6 NPRL3 MYL9 IGF2R GALNT10 PIP4K2B CNOT1 SHB CSF1 STX1A DEGS1 CDC16 IFRD1 ETF1 CNPPD1 CAD ID4 KIFBP
CDKN1C DUSP3 KDSR DKK3 POU4F2 ALDH3B1 CADM4 LRRC41 CLEC5A EBP POU4F3 ACTB CEACAM5 CSGALNACT2 HESX1 ALPG ALDH18A1
